# Linc-Smad7 Myoblast Sponging Mir-125B GSE106365 1

Organism: Mus musculus
Source: Enrichr library RNAseq Automatic GEO Signatures Mouse
Set type: genes differentially expressed between conditions of a GEO RNA-seq study

Up-regulated or higher (250):
Mamstr, Arhgef6, Tceal5, Kcnb1, Xirp1, Asb4, Crygn, Sort1, Spock2, Rnf144b, Mtus1, Parp1, Tceanc, Cd55, Tmem64, Srpk3, Ddn, Pkdrej, Arrdc3, Tmem38b, Mypn, Sema3b, Synpo2, Fam20c, Fhl4,
Smyd2, Rxrg, Speg, Myo18b, Gpc4, Zfp784, Igsf1, GM20503, Hpdl, Styxl2, Rxra, Svil, Csdc2, Agl, Tars3, Adamts20, Fosb, Srl, Mvb12b, Kcnf1, Plin1, Klhl40, Synpo2l, Atp1b4, Gm2163,
Scap, Castor2, Cebpa, GM21967, Best3, Zfp503, Tpcn1, Cmya5, Fabp3, Aatk, Actc1, Reep1, A1bg, Acss2, Reep6, Rab40b, Synrg, Alpk3, Stbd1, Etl4, Tnfsf12, Atp6v0a1, Cyp4b1, Myo18a, Gas1,
6430548M08Rik, Fsd2, Gabrr2, Dyrk2, Ctnna3, Jph1, Prkag3, Lrtm1, Adcy9, Amot, Tpbgl, Bcas3, Filip1, Fhod3, Bbc3, Trp63, Sms-ps, Myom3, Mpp3, Zxda, Glul, Lrig1, Hif1an, Chp2, Wfs1,
Hs6st1, Gamt, Myf6, Adipoq, Camk2b, Thrsp, Ankrd1, Rragd, Padi3, Vgll2, Lmod2, Prickle4, Cavin4, Zhx2, Trim35, Amigo1, Tspan9, Adrb2, Myl6b, Ttll11, Eid2, Sync, Tmod1, Cdh13, Bag2,
B430218F22Rik, Eln, Mybpc1, Dnai1, Rai2, Myom2, Irs2, Ttc9, Nanp, Adgre4, Ism1, Dmwd, Ift122, Foxred2, Ccdc142, Fxyd2, Mafa, Rbm24, Mettl21e, Padi2, Exoc3l2, Rcsd1, Zfp775, Serhl, Rbm20,
Rnf217, Usp2, Rtl8a, Neurl1a, Pcnt, Rtl3, Fam120c, Pja2, Enho, Slc67a1, Cspg4, Pnpla7, Cand2, Fzd10, Man1c1, Bbln, Hspb8, Eme2, Fto, Xirp2, Dact3, Lrrc30, Pgap4, Slc25a47, Irx3,
Gpt2, Dusp3, Rassf3, Ttc7b, Lcmt2, Nr4a1, Pomgnt1, Fmo5, Tnnt1, Fbln5, Lpl, Abhd15, Ppargc1b, Zfp703, Lyz1, Crtc1, Kcnc1, AI464131, Wbp1, Pdpr, Gpr17, Ctnnbip1, Nt5dc3, Mical3, Mknk2,
Ppp1r12b, Gdf10, Jag2, Limch1, Ankrd9, Usp28, Gas6, Cap2, Tril, Ide, Kif16b, Fbxl22, Tecr, Polr1a, Klhl41, Sp6, Zfp879, Eps8l1, Pbxip1, Dag1, Pik3c2b, Actn2, Irf2bpl, Fry, Gldn,
Rab11fip3, Phf24, Ppp1r14c, Mrtfa, Comp, Tuba4a, Stim1, Rpl10-ps6, Lmo7, Plec, Optc, Dok7, Tceal7, Sorbs1, Agpat3, Prkaca, 3110021N24RIK, Bin1, Tbxa2r, Btbd6, Prob1, Lama2, Rpl10a-ps1, Cluh, Paqr7

Down-regulated or lower (250):
Bcl2a1d Ube2l6 Aspg Zbp1 Mis12 Il10 Ifi206 Grem1 Ttll9 Gvin-ps4 Dtx3l Oas1b Angptl4 Il12rb2 Ccdc25 Trim12c Sec63 Trim12a Gbp2 Parp11 Parp10 Rfx3 Gbp4 Fnbp4 Clcf1
Casp4 Fkbp11 Rmdn3 Cxcl11 Lrrtm2 Adra2a Gm27021 Stxbp1 Tmem171 Ifit1 Trim21 Gzme Magohb Ccl7 Ostc Ctrl Isg20 Stx3 Snrpd1 Arl6ip6 Trim56 Tes Drd4 Gnb4 Cyp7b1
Bbx Fam177a Slfn9 Trim30d Khdc3 Cxcl9 Sec11a Ifi204 Nup37 Ifi44 Zc3hav1 Nmi Gmppb Timp1 Arg1 Ttc39c Snrpg Abracl Ccn2 Tgtp2 Vcam1 Lta Rbm12b1 Tasor2 Mitd1
Gbp9 Ncoa7 Ca13 Gm20716 Rps7-ps3 Eif2ak2 Gzmc Hnrnpa3 Ugdh Crabp2 Ccrl2 Kcnh4 Cd69 Tnfrsf9 Ifi211 Ifih1 Parp12 Htr2a Sec61b Cd40 Txn1 Ifit2 Sumo1 Serpinb9 Serpina3f
RP24-560O24.2 Ibsp Sh2d5 Lars2 Nsg1 Rassf1 Batf2 Tra2a Irgm1 Slc13a5 Inhbb RP23-325D10.3 Phf11b Il27 Ier3 Akt3 Xcl1 Gbp3 Cysltr2 Bmal2 Maff Gm12573 Ch25h Ccnd2 Tex30
Herc6 Mx1 Tgtp1 P4ha1 Or2v1 Khdrbs2 Lypd1 Glipr2 Dnaja1 Aida Il13ra1 Creb5 Mlkl Ifi213 Cxcl10 Tor3a Hsd3b2 Gm5970 Rnd1 Ccl2 Helz2 Zbed6 Ifng Serpinb6b Etnk1
Fpr2 3110001I22RIK Upp1 Slc7a14 GM10800 Casp12 4930486L24Rik Coxfa4l3 Slfn8 Tigd3 Ms4a4d Nasp Xaf1 Casp3 Phf11c Tor1aip2 Jak2 Zc3h7a Atp10a Zfp800 Ighg3 Gzmd Il6 Il1rl1 Msantd2
Mdm2 Rsad2 Bcl2a1a A3galt2 Gsap Il12b Bmp2 Bcl2a1b Srsf7 GM15662 Pfkp Parp14 Irf1 Muc1 Tlr3 Filip1l Usp18 Myc Fas Gbp5 Parp9 Insl6 Rnf135 Slc4a11 Csrnp1
Gm12250 Gabpb1 Lsm8 Ifitm1 Plin2 Cd200r4 Hcar2 Phf11d Gm43802 Vmn1r-ps128 Majin Trim30a Gm6741 Pnpt1 Zup1 Inpp1 Daxx Sertad3 Dcp2 Iigp1c Moxd1 Cd274 Tnf Samd9l Gbp7
Stat2 Stx11 Arf4 Rtp4 Ifit1bl2 Isg15 Cd200 Ripk2 Gm7334 GM10718 Ifi205 Ubd Rhof Gzmb Pdcd10 Manf Ccl4 Rpl27 Gm9531 Il5ra Apol9a Oas1h Tnfrsf11b Ifi47 Nradd

Study: GSE106365
